Organism: Homo sapiens
Source: CM4AI KOLF21J CRISPRi Gene Perturbation Atlas, Harmonizome

Up-regulated genes (256):
TNFSF10, C8orf74, TRPA1, CTAGE9, SLC6A1, EPPIN, SLC6A2, IL19, TECRL, MOS, IQCN, PAX5, ARHGEF38, RND2, LRRC9, FILIP1, OVOL3, GAB4, RAET1E, CCDC198, AIFM3, C1orf87, GPD1, RAPSN, TMEM272,
KCNJ8, VEGFC, LOC107986837, SPPL2A, ZNF491, MAP3K7CL, QNG1, STMND1, GPR83, BDKRB2, CDH10, SMIM31, CHCT1, DGAT2L6, ESR1, MTRR, ABHD17A, TENT5C, KCNH7, PTGER2, ERMAP, USP35, SLC38A1, ITGAM, PTGFR,
MRFAP1L2, TEX29, ZFP30, CTF1, TRPC5OS, CD22, ELAVL4, CDK20, HOOK2, FAM186A, ZNF98, MUC19, PLPP4, VILL, OR10H5, SLC6A13, NCKAP5L, OR11A1, NOSIP, PXT1, ZSWIM5, CXCL14, EQTN, MAB21L1, SCN2A,
PITX2, PARVG, DLEC1, LGI3, PCDHA1, CCR3, KCNH3, RESF1, CIT, VPS37B, NUTM2A, FCRL5, COL20A1, ZNF562, WDR87, DTX2, SERTM2, CPO, SPINK4, CRTAM, IDO2, ZNF705D, PAGE4, GALNT15, FATE1,
CLCA1, GFRA3, FSTL4, PNMA6F, SERTM1, COL17A1, CCDC194, APOBEC3B, CD34, FGF13, TMEM243, CYP2F1, MYADML2, DYNAP, SP100, RAC3, TTLL8, SLFN11, GIMAP4, TRIM61, PHYHIPL, HIGD1C, CD247, SIAH3, NFKBIZ,
IQGAP2, OR52H1, KCNA7, PUS1, CCDC38, SERPINA11, DNASE2, HEMK1, SHE, APPL2, ABCA9, SDS, SLC22A16, IL36R, ZMYND12, ODAPH, CRIP1, ZNF675, OR13J1, ASPA, RAB11B, SHOX2, CXorf58, FBXL7, EOMES,
LEKR1, ELOVL6, DIPK2B, RIIAD1, FETUB, OTP, CKM, OPN1SW, FKBPL, NEUROD2, RPL36, BRIX1, FPR3, SLC4A1, RETREG3, NHLRC1, EIF2AK4, C11orf87, FOXJ1, CELF6, REEP1, DAND5, RGS4, TG, P2RX1,
DPH3, CTXN3, EXOC3L4, GZMM, DNAAF19, OR8D4, VPS54, LSM4, NDFIP2, LMO1, TMEM71, DNA2, SPI1, FABP9, DOCK8, CCDC83, SMAD4, OR51M1, JMJD1C, CLEC18C, CLDND2, ABHD5, ASB12, CABS1, AQP3,
AMIGO1, HERC4, EPHB1, IQSEC2, TNKS, TRAPPC6B, SLC26A7, SLX1A, SMIM34, SLC25A10, VWA7, TMEM275, C6orf118, KCNK1, AADACL4, DAPP1, SLC17A7, TAS2R19, HORMAD2, GARIN2, ERFL, SIX6, NR5A1, PRH2, SPINK1,
FGF16, AHNAK2, DRC10, LRRC61, RPL3L, OVOL1, GOLPH3, ELL3, FCER1G, KRT86, CYP2A6, ANKRD7, MMACHC, HCRT, SLC2A10, RUMY1, GATA2, C1GALT1, TWIST1, TREX2, PRRX1, LKAAEAR1, EIF3CL, FYB2, CARD9,
AMN, ERVV-2, TEX55, ADH1A, SUGP1, CBL

Silenced gene: GLB1L2
